# Integrator Nelf-Mediated Pause Processivity GSE60585 5

Organism: Homo sapiens
Source: Enrichr library RNAseq Automatic GEO Signatures Human
Set type: genes differentially expressed between conditions of a GEO RNA-seq study

Up-regulated or higher (250):
ARL5A RO60 PLEKHA3 PRSS12 AHR RGPD8 H1-2 H3C2 AKAP9 ACOX1 H2BC17 BDP1 MSH6 EIF3FP1 H2BC8 H2BC21 BIRC6 RP11-449H3.3 NF2 BACH1 ZNF518A H2AC16 PPEF2 NANOGP6 H1-5
ZNF484 NBAS H4C11 TBL1XR1 KLHL11 MAN1A2 H2AC21 TTN RP11-556O9.4 PTCH2 H3C8 H3C13 H2BC4 RP1-34B20.21 SACS PAFAH1B2 H2BC9 ZBTB32 PCDH9 AFG2A ERCC6L2 NOL9 ZNF124 AGO3 H4C9
GAN SKIC3 VMA21 H2BC11 H4C2 H2AC20 ZNF562 PPP1R9A RIMBP3C BEST1 SLC30A7 SLC12A2 H2AC4 TNRC6B ASCC3 H3C7 PHF3 ATAD5 SNX22 MAK16 DYNC2H1 AP000769.1 FAM135A ITPR2 CEP192
RP5-1065J22.4 MGA ZNF407 LRRC4 RB1CC1 BAG4 ALKBH5 H2AC13 H2AC15 H3C1 TASOR ZNF814 SLC60A2 EIF4B KNL1 RANBP2 VPS41 H2BC7 H2AC11 ALMS1 RP11-506H20.2 ZNF121 MDM2 ZNF805 DCP2
H2AC25 ATR H2BC26 C5orf63 SNRNP40 ZNF845 PSD3 H3C10 H2BC15 GDAP2 TMEM107 TOR1AIP2 CLSPN ANGPTL7 FBXW7 H2AC7 BARD1 RC3H1 BROX H2AC17 H2BC5 SFT2D2 STON2 ANKRD36C LTN1
RELL1 H4C14 B3GALNT2 ZNF644 PARD6B INSR NDUFB1 EVI5 CDKAL1 BTBD9 H4C1 MCC ACVR2B H2AC12 ANKRD36 PPP1CB MAB21L2 CYP20A1 H3C4 RP11-673C5.1 G3BP1 H4C8 ST8SIA1 AC016549.1 ZNF557
LIN7C COL10A1 H4C3 LNPEP SLC39A10 HECTD1 RP11-823P9.3 PDZD8 H4C5 PHACTR2 VPS13C ZNF460 FAM20B EIF4A2 HAPSTR1 DNAJC3 DNAJA2 H2BC14 YES1 SP3 CEP295 SPTBN1 FNIP1 PARP8 ZNF638
B3GALT2 GABRQ AMFR SP4 ZNF543 H3C15 STK17B SETX H2BC13 LPGAT1 VMP1 ATCAY POMK MPHOSPH9 ZYG11B CEP350 SACK1A ZNF451 H2AC8 ZNF354B H4C16 RP11-608O8.2 H2BC12L H2AC6 KRT18P31
TTI2 TMTC3 ZNF765 DPYSL2 RMND5A PCM1 H2BC12 TMEM64 AC107982.4 HNRNPMP1 WDR36 H2BC18 VWDE SENP5 GPR22 RP11-176H8.1 STAG2 RANBP17 H2BP1 UBA6 KDM5A RP11-16E23.4 CCDC144CP GNAI3 RSRC1
H2BC27P KRT26 NUP155 H2BC6 SLC41A2 PLLP SPC24 BRWD1 ZBED6 TRPM7 MPP7 ATM H4C15 H3C14 H3C6 RP11-430C7.2 H1-4 ST6GALNAC2 H2BC10 RIF1 PLCG2 SYNE1 ZZZ3 RLIMP1 PTPN4

Down-regulated or lower (250):
AC138969.4, ACTMAP, ANKRD52, ANP32B, ARHGAP17, ARHGDIA, ARID1A, ARL2BP, ASIC1, ATF6B, ATF7, ATN1, ATP11A, ATP6V0C, ATXN2L, B4GALT1, BAG3, BAZ2A, BCAM, BCL9, BCL9L, BET1L, BRD4, BRPF3, C6orf136,
CAMTA2, CCDC97, CCNK, CDC25B, CHAMP1, CHERP, CKMT1A, CLPTM1, CLSTN1, CNOT3, COASY, COL1A1, CRTC2, CS, CSNK1D, CSTB, CTD-2545G14.7, CTDNEP1, CUEDC1, CYB5R3, DAP, DENND4B, DLGAP4, DOCK6, DOK3,
DVL3, EHD2, EIF1, EIF5B, ENG, ENTREP3, EP300, EP400, EPB41L1, FAM157A, FAM222B, FBLN1, FBRS, FKBP1A, FMNL1, FOXM1, FOXP4, FOXRED2, FXYD5, GNAO1, GNAS, GNG5, GPATCH8, GSE1, GSK3A,
HEXIM1, HMGN5, HNRNPA0, HNRNPA2B1, HNRNPA3, HNRNPD, HNRNPH3, HNRNPUL2, IFITM2, IFITM3, INF2, KAT2A, KDELR1, KDM6B, KHSRP, KIF18B, KMT2B, KMT2D, KRT10, L1CAM, LARP1, LDOC1, LENG8, LRP1, LYPD3,
MAMLD1, MAP2K3, MAP4, MAPK1IP1L, MBD6, MCCC2, MDC1, MEF2D, MGAT5B, MIDN, MINK1, MLXIP, MN1, MT-ATP6, MT-CO1, MT-CO2, MT-CO3, MT-CYB, MT-ND1, MT-ND2, MT-ND3, MT-ND4, MT-ND4L, MT-ND5, MT-ND6,
MTATP6P1, MTCO1P12, MTCO3P22, MTND2P28, MTND4P12, MTND4P24, MTSS2, MYADM, NCOA6, NCSTN, NFIC, NFIX, NHERF1, NHSL3, NLGN2, NPRL3, NUP214, PABPC1, PACS1, PAK2, PATL1, PCBP1, PCBP2, PCGF2, PDLIM1,
PHF12, PIAS3, PIP5K1C, PITPNA, PLAGL2, PLBD2, PLPPR2, PNPLA2, POGZ, POLR2A, POM121, POM121C, PRDM2, PRKACA, PRMT2IP, PROSER1, PRR12, PRRT1, PSME3, PTMS, PTPN23, PXN, R3HDM1, RAB11B, RAB7A,
RAC1, RBPMS2, RELA, RIPOR1, RP11-206L10.2, RPRD2, RTL8A, RTL8C, S100A11, SAMD4B, SAP130, SCAF4, SEC16A, SERTAD2, SETD1A, SETD1B, SEZ6L2, SF3A1, SF3B4, SKI, SLC25A23, SLC35A4, SLC35C1, SLC9A1, SMARCC2,
SMC1A, SORBS3, SOX12, SP2, SPCS2, SPEN, SRRM1, SRRM2, STX16, SYMPK, SYNGAP1, SYVN1, SZRD1, TAF15, TAF1C, TFAP2A, TGFB1, TIAL1, TIMP1, TIMP2, TMEM198B, TMEM214, TNPO2, TNS1, TOP1,
TPP1, UBAP2L, UBE2R2, UBE2V1, ULK1, USB1, USP14, USP36, VAMP2, VAPB, WASF1, WASF2, WBP11, WIPF1, YJEFN3, YLPM1, YY1AP1, ZBED3, ZFP36L2, ZKSCAN8, ZMIZ1, ZMIZ2, ZNF384, ZNF385A, ZNF592

Study: GSE60585
